# Vilanterol_NCI-H2122

Organism: Homo sapiens
Source: Harmonizome dataset Tahoe Therapeutics Tahoe 100M Perturbation Atlas
Set type: drug perturbation
Association: gene-drug perturbation associations by differential expression of gene following drug perturbation
Measurement: gene expression by RNA-seq

Vilanterol perturbation in NCI-H2122 cell line (Tahoe Therapeutics)

Increased expression (100):
- ITGA2 (integrin subunit alpha 2)
- ATP2C2 (ATPase secretory pathway Ca2+ transporting 2)
- MYO1E (myosin IE)
- DSCAM (DS cell adhesion molecule)
- PLOD2 (procollagen-lysine,2-oxoglutarate 5-dioxygenase 2)
- PDE4D (phosphodiesterase 4D)
- NR3C1 (nuclear receptor subfamily 3 group C member 1)
- STC1 (stanniocalcin 1)
- SAMD4A (sterile alpha motif domain containing 4A)
- SLC7A11 (solute carrier family 7 member 11)
- PLAUR (plasminogen activator, urokinase receptor)
- BACE2 (beta-secretase 2)
- GBE1 (1,4-alpha-glucan branching enzyme 1)
- SLC7A2 (solute carrier family 7 member 2)
- IGF1R (insulin like growth factor 1 receptor)
- HERC4 (HECT and RLD domain containing E3 ubiquitin protein ligase 4)
- LAMB3 (laminin subunit beta 3)
- ERO1A (endoplasmic reticulum oxidoreductase 1 alpha)
- MGAT5 (alpha-1,6-mannosylglycoprotein 6-beta-N-acetylglucosaminyltransferase)
- SMURF1 (SMAD specific E3 ubiquitin protein ligase 1)
- EZR (ezrin)
- KATNBL1 (katanin regulatory subunit B1 like 1)
- EPS8 (EGFR pathway substrate 8, signaling adaptor)
- SEMA3A (semaphorin 3A)
- TPT1 (tumor protein, translationally-controlled 1)
- KLF6 (KLF transcription factor 6)
- NAMPT (nicotinamide phosphoribosyltransferase)
- IGF2 (insulin like growth factor 2)
- LAMC2 (laminin subunit gamma 2)
- LMO7 (LIM domain 7)
- MYO5B (myosin VB)
- ERC2 (ELKS/RAB6-interacting/CAST family member 2)
- PDLIM5 (PDZ and LIM domain 5)
- NDRG1 (N-myc downstream regulated 1)
- FHIP1A (FHF complex subunit HOOK interacting protein 1A)
- HSP90AA1 (heat shock protein 90 alpha family class A member 1)
- KYNU (kynureninase)
- EFNA5 (ephrin A5)
- MXD1 (MAX dimerization protein 1)
- PUM2 (pumilio RNA binding family member 2)
- ABHD17C (abhydrolase domain containing 17C, depalmitoylase)
- RNF145 (ring finger protein 145)
- ANKHD1 (ankyrin repeat and KH domain containing 1)
- ELOF1 (elongation factor 1)
- FNDC3B (fibronectin type III domain containing 3B)
- TUSC3 (tumor suppressor candidate 3)
- RNF103-CHMP3 (RNF103-CHMP3 readthrough)
- SMOC1 (SPARC related modular calcium binding 1)
- HIVEP2 (HIVEP zinc finger 2)
- GPRC5A (G protein-coupled receptor class C group 5 member A)
- MAP4K5 (mitogen-activated protein kinase kinase kinase kinase 5)
- STAT3 (signal transducer and activator of transcription 3)
- RAPGEF2 (Rap guanine nucleotide exchange factor 2)
- MDM2 (MDM2 proto-oncogene)
- SH3KBP1 (SH3 domain containing kinase binding protein 1)
- ZBTB20 (zinc finger and BTB domain containing 20)
- PHF3 (PHD finger protein 3)
- SEMA3C (semaphorin 3C)
- NFE2L2 (NFE2 like bZIP transcription factor 2)
- VMP1 (vacuole membrane protein 1)
- H3-3B (H3.3 histone B)
- UGCG (UDP-glucose ceramide glucosyltransferase)
- CDC73 (cell division cycle 73)
- BTG1 (BTG anti-proliferation factor 1)
- RBM39 (RNA binding motif protein 39)
- LIMCH1 (LIM and calponin homology domains 1)
- NCOA3 (nuclear receptor coactivator 3)
- NUP153 (nucleoporin 153)
- EP300 (EP300 lysine acetyltransferase)
- CRIM1 (cysteine rich transmembrane BMP regulator 1)
- BHLHE40 (basic helix-loop-helix family member e40)
- PHLDB2 (pleckstrin homology like domain family B member 2)
- DSPP (dentin sialophosphoprotein)
- IRS2 (insulin receptor substrate 2)
- INTS6 (integrator complex subunit 6)
- PRDM1 (PR/SET domain 1)
- TJP1 (tight junction protein 1)
- EPSTI1 (epithelial stromal interaction 1)
- NPEPPS (aminopeptidase puromycin sensitive)
- TP53BP2 (tumor protein p53 binding protein 2)
- MYO1B (myosin IB)
- FOXO1 (forkhead box O1)
- EIF1 (eukaryotic translation initiation factor 1)
- KCNH8 (potassium voltage-gated channel subfamily H member 8)
- PTGES2 (prostaglandin E synthase 2)
- ANXA1 (annexin A1)
- NHSL1 (NHS like 1)
- DIAPH1 (diaphanous related formin 1)
- TMPRSS4 (transmembrane serine protease 4)
- GRAMD2B (GRAM domain containing 2B)
- RAB8B (RAB8B, member RAS oncogene family)
- KDM6A (lysine demethylase 6A)
- FZR1 (fizzy and cell division cycle 20 related 1)
- TPI1 (triosephosphate isomerase 1)
- ARHGAP5 (Rho GTPase activating protein 5)
- SBF2 (SET binding factor 2)
- CAMK2D (calcium/calmodulin dependent protein kinase II delta)
- HOOK2 (hook microtubule tethering protein 2)
- CAPN2 (calpain 2)
- SKAP2 (src kinase associated phosphoprotein 2)

Decreased expression (100):
- FTL (ferritin light chain)
- TMSB10 (thymosin beta 10)
- IFIT2 (interferon induced protein with tetratricopeptide repeats 2)
- EGR1 (early growth response 1)
- ASPH (aspartate beta-hydroxylase)
- TMEM165 (transmembrane protein 165)
- DST (dystonin)
- USP34 (ubiquitin specific peptidase 34)
- THSD4 (thrombospondin type 1 domain containing 4)
- LSAMP (limbic system associated membrane protein)
- ASAP1 (ArfGAP with SH3 domain, ankyrin repeat and PH domain 1)
- ZFAND3 (zinc finger AN1-type containing 3)
- SETD5 (SET domain containing 5)
- FLNB (filamin B)
- PABPC1 (poly(A) binding protein cytoplasmic 1)
- IFIT3 (interferon induced protein with tetratricopeptide repeats 3)
- CEMIP (cell migration inducing hyaluronidase 1)
- CYP1B1 (cytochrome P450 family 1 subfamily B member 1)
- RBM25 (RNA binding motif protein 25)
- GRB10 (growth factor receptor bound protein 10)
- SRPK2 (SRSF protein kinase 2)
- PPP1R15A (protein phosphatase 1 regulatory subunit 15A)
- IMMP2L (inner mitochondrial membrane peptidase subunit 2)
- GNAQ (G protein subunit alpha q)
- PPFIBP1 (PPFIB scaffold protein 1)
- CTNNA1 (catenin alpha 1)
- IGF2BP3 (insulin like growth factor 2 mRNA binding protein 3)
- RPL23 (ribosomal protein L23)
- FMNL2 (formin like 2)
- MACF1 (microtubule actin crosslinking factor 1)
- ATRX (ATRX chromatin remodeler)
- CADPS2 (calcium dependent secretion activator 2)
- TXNIP (thioredoxin interacting protein)
- CALR (calreticulin)
- TLK1 (tousled like kinase 1)
- ROBO2 (roundabout guidance receptor 2)
- TAF15 (TATA-box binding protein associated factor 15)
- ASAP2 (ArfGAP with SH3 domain, ankyrin repeat and PH domain 2)
- KTN1 (kinectin 1)
- SLTM (SAFB like transcription modulator)
- MRTFA (myocardin related transcription factor A)
- PMAIP1 (phorbol-12-myristate-13-acetate-induced protein 1)
- NKD1 (NKD inhibitor of Wnt signaling pathway 1)
- NBEAL1 (neurobeachin like 1)
- TRIO (trio Rho guanine nucleotide exchange factor)
- WSB1 (WD repeat and SOCS box containing 1)
- PAWR (pro-apoptotic WT1 regulator)
- ZNF638 (zinc finger protein 638)
- SENP6 (SUMO specific peptidase 6)
- PACS1 (phosphofurin acidic cluster sorting protein 1)
- MBOAT2 (membrane bound glycerophospholipid O-acyltransferase 2)
- GLS2 (glutaminase 2)
- UBR5 (ubiquitin protein ligase E3 component n-recognin 5)
- MYL6 (myosin light chain 6)
- FNBP1 (formin binding protein 1)
- LPGAT1 (lysophosphatidylglycerol acyltransferase 1)
- CD55 (CD55 molecule (Cromer blood group))
- RSF1 (remodeling and spacing factor 1)
- GNPDA1 (glucosamine-6-phosphate deaminase 1)
- NCOR2 (nuclear receptor corepressor 2)
- KDM3A (lysine demethylase 3A)
- DSG2 (desmoglein 2)
- DMXL2 (Dmx like 2)
- TAF1D (TATA-box binding protein associated factor, RNA polymerase I subunit D)
- NUP58 (nucleoporin 58)
- MAML3 (mastermind like transcriptional coactivator 3)
- SLC2A1 (solute carrier family 2 member 1)
- PSD3 (pleckstrin and Sec7 domain containing 3)
- SPIDR (scaffold protein involved in DNA repair)
- ZFC3H1 (zinc finger C3H1-type containing)
- MTDH (metadherin)
- ESCO1 (establishment of sister chromatid cohesion N-acetyltransferase 1)
- LGALS3 (galectin 3)
- RPL18 (ribosomal protein L18)
- NAP1L4 (nucleosome assembly protein 1 like 4)
- RAB6A (RAB6A, member RAS oncogene family)
- P4HA1 (prolyl 4-hydroxylase subunit alpha 1)
- RIGI (RNA sensor RIG-I)
- TANC1 (tetratricopeptide repeat, ankyrin repeat and coiled-coil containing 1)
- SPAG9 (sperm associated antigen 9)
- S100A11 (S100 calcium binding protein A11)
- BRWD3 (bromodomain and WD repeat domain containing 3)
- SEPTIN9 (septin 9)
- EHBP1 (EH domain binding protein 1)
- DIAPH2 (diaphanous related formin 2)
- SEPTIN7 (septin 7)
- DYRK1A (dual specificity tyrosine phosphorylation regulated kinase 1A)
- RPS27A (ribosomal protein S27a)
- SLC4A7 (solute carrier family 4 member 7)
- KAT6A (lysine acetyltransferase 6A)
- NIPBL (NIPBL cohesin loading factor)
- GLG1 (golgi glycoprotein 1)
- ZFR (zinc finger RNA binding protein)
- PIP5K1A (phosphatidylinositol-4-phosphate 5-kinase type 1 alpha)
- FOSL1 (FOS like 1, AP-1 transcription factor subunit)
- PDE8A (phosphodiesterase 8A)
- JUN (Jun proto-oncogene, AP-1 transcription factor subunit)
- RPS4X (ribosomal protein S4 X-linked)
- LASP1 (LIM and SH3 protein 1)
- POTEF (POTE ankyrin domain family member F)
